# AE-37-KS50_10uM

Organism: Homo sapiens
Source: Harmonizome dataset NIBR DRUG-seq U2OS MoA Box Gene Expression Profiles
Set type: drug perturbation
Association: gene-drug perturbation associations by differential expression of gene following drug perturbation
Measurement: gene expression by RNA-seq

Dose=10uM, Cgp 52432 (Novartis, 132252)

Increased expression (1):
RPL37A

Decreased expression (1):
RCAN1

Link: https://pubchem.ncbi.nlm.nih.gov/compound/132252
